Organism: Homo sapiens
Source: CM4AI KOLF21J CRISPRi Gene Perturbation Atlas, Harmonizome

Up-regulated genes (219):
SLC6A18, BLVRA, CXCL13, ABTB1, CACNG1, COLEC10, B3GALT2, IGFBP7, ANKS4B, PRMT5, LRRN4, TUSC2, NXPE2, C20orf204, PTMA, CFAP184, GCOM1, C2CD4A, DGCR6, LURAP1L, NXNL1, PPP1R3C, RASL11A, SLC4A9, GYS2,
LRSAM1, SLC5A7, NRN1, UPK1A, ODF1, CIMAP1D, FUOM, ETV2, ANGPTL7, TMEM132D, MEAK7, NDUFA6, FDXACB1, LRRC36, CFAP126, SPINK1, PVALEF, MYBPHL, SERPINB2, IL18R1, CLCNKB, PIWIL1, TAS2R46, CYP4F12, RBMXL3,
PLPP4, LOC124909439, C1QL1, SUMO3, VCX3A, DMPK, BATF2, LOXHD1, ANKRD53, TAF7L, NPIPA7, CEMP1, RNF112, PCDHA6, FAM209A, PIGA, PWWP3B, PSMB2, BEND7, MORC1, NSMAF, AIFM3, MAT1A, C5orf46, MARCKSL1,
SV2B, DNASE1L2, UPK1B, AARS1, VXN, LRRC73, MRPL4, RHOJ, IHO1, METTL13, FOXP3, ADAM29, GMCL1, CCDC166, GFI1B, ERVFRD-1, DLK2, ABCD4, MPZL2, PSRC1, IRGM, BARX1, RBP4, FAM178B, CKMT1A,
TTLL13, FABP12, GPR149, RPL26, HNF1A, OR9Q1, AARSD1, SPEGNB, THBD, CYP7B1, EFCAB13, CABCOCO1, SLC22A16, MYOM2, SIX6, PRSS22, PODN, FNDC7, OR52A5, CRYGB, TMPRSS4, SYNJ1, TAX1BP3, MYOT, GABRA1,
MYL5, ALDOB, REELD1, ZNF837, HES7, STING1, LAMB4, CCDC158, VEGFD, FOXI3, ZFP36, NDP, SNAI3, SLC10A4, GREM1, MYNN, CLIC5, CXCR2, MEIKIN, ABCA9, CEP63, IGSF22, PXT1, DISP2, PLAC9,
BLK, GPR82, C4orf50, SCRT2, GABRR3, SNRNP70, TDRD9, ZNF354C, PHF24, TMEM176A, STMN1, RLN3, RSPH10B2, HCN2, SPDYE6, AMDHD1, ATP1A4, CRYBB3, DUSP9, DNAJC5B, RNF227, PRMT1, FITM1, GBP2, SOCS4,
FAM110D, COX7A1, FAM9B, TEX53, DNAJC28, CYGB, TXNDC12, F2RL2, ALDH3A1, USP6, ARHGAP15, PDE6A, PADI1, CHCHD2, SLC46A2, PIGBOS1, TXLNB, C9orf152, SLC24A4, ROBO4, MSMP, FGL2, SERPINA12, PKM, ZNF835,
TNC, KRT17, ZIC2, LGR5, CFAP73, GJD3, SERPINE3, RSPH6A, CACNG4, CD1D, EOMES, CRB3, ECM1, C10orf67, ELF3, NT5DC4, MIIP, KCNIP2, GDPD3

Silenced gene: BICDL2
